CRCGN012_HEPG2_24H:P06
Homo sapiens, Harmonizome dataset Carcinogenome Chemical Perturbation Carcinogenicity Signatures

3,3',5,5'-tetrabromobisphenol a 1.25 um perturbation at 24 h in HEPG2 (Carcinogenome)

Set type: small molecule perturbation
Association: gene-small molecule perturbation associations by differential expression of gene following small molecule perturbation
Measurement: gene expression by L1000 assay

Increased expression (26):
JADE2 NOL3 STIMATE NOTCH1 EPHB2 INPP4B ADRB2 CSK P4HTM NUDT9 MYLK MOK E2F2 CGRRF1 STK10 RAB21 CDK6 ADGRE5 UBQLN2 HEBP1 LOC122526780 EPN2 PRKCH GSTZ1 VGLL4
PAF1

Decreased expression (19):
VAT1, CNDP2, ST6GALNAC2, TARBP1, TRIB3, DHRS7, EGF, RPS5, AKR7A2, ZNF586, PCNA, ADI1, GDF15, TRAPPC3, CCDC86, AKR7A3, MAPK13, CCNB2, RHEB
